# BRD-K50435683

Organism: Homo sapiens
Source: Harmonizome dataset LINCS L1000 CMAP Chemical Perturbation Consensus Signatures
Set type: small molecule perturbation
Association: gene-small molecule associations by differential expression of gene following small molecule perturbation
Measurement: gene expression by L1000 assay

Increased expression (60):
TGFB3 LINC00574 HS2ST1 GUCA1B DPF3 XIC KIF2C SRC DCSTAMP FNDC4 ID4 SLC1A2 NAT9 A1CF MAP4K4 SLC66A3 THBS4 GDF9 CPE GGTLC2 CD74 ATP1A2 AGT PRKCA TTR
PCDH9 PDE8B OR2S2 ZHX3 ATP2A2 PEX12 NEK9 MT1X BACE2 ECE2 SAMD4A ZFYVE9 PNMA1 LARS1 NELFCD HSPB7 SHBG AIMP2 NR1D2 SARDH CNN3 DES SERPINA6 TCTN1 FGA
MYL3 FGB REEP2 ARHGEF38 KHSRP OPRL1 RECQL5 CLCN2 CHGB C3orf36

Decreased expression (59):
- TBP (TATA-box binding protein)
- CLTC (clathrin heavy chain)
- GAN (gigaxonin)
- PWP1 (PWP1 homolog, endonuclein)
- STYK1 (STY kinase 1)
- DYNC2H1 (dynein cytoplasmic 2 heavy chain 1)
- BBS7 (Bardet-Biedl syndrome 7)
- KRT12 (keratin 12)
- TRIM36 (tripartite motif containing 36)
- MYO5A (myosin VA)
- MAP3K8 (mitogen-activated protein kinase kinase kinase 8)
- IGHMBP2 (immunoglobulin mu DNA binding protein 2)
- JHY (junctional cadherin complex regulator)
- TP53BP1 (tumor protein p53 binding protein 1)
- MAP2K4 (mitogen-activated protein kinase kinase 4)
- MSTN (myostatin)
- PRSS12 (serine protease 12)
- CDC42SE1 (CDC42 small effector 1)
- DPYSL4 (dihydropyrimidinase like 4)
- PTPRR (protein tyrosine phosphatase receptor type R)
- ADGRB3 (adhesion G protein-coupled receptor B3)
- PGAM1 (phosphoglycerate mutase 1)
- MYRIP (myosin VIIA and Rab interacting protein)
- GNRH1 (gonadotropin releasing hormone 1)
- CPEB3 (cytoplasmic polyadenylation element binding protein 3)
- OBI1 (ORC ubiquitin ligase 1)
- VEGFD (vascular endothelial growth factor D)
- NLRP1 (NLR family pyrin domain containing 1)
- GPATCH2 (G-patch domain containing 2)
- PRKY (protein kinase Y-linked (pseudogene))
- TRMT44 (tRNA methyltransferase 44 homolog)
- CCP110 (centriolar coiled-coil protein 110)
- ZNF234 (zinc finger protein 234)
- ZNF750 (zinc finger protein 750)
- NUDT2 (nudix hydrolase 2)
- AGMAT (agmatinase (putative))
- RPS6KA5 (ribosomal protein S6 kinase A5)
- BTBD8 (BTB domain containing 8)
- XPO4 (exportin 4)
- NCALD (neurocalcin delta)
- GPR63 (G protein-coupled receptor 63)
- MKLN1 (muskelin 1)
- MINDY2 (MINDY lysine 48 deubiquitinase 2)
- MTUS2 (microtubule associated scaffold protein 2)
- ZNF204P (zinc finger protein 204, pseudogene)
- GPR85 (G protein-coupled receptor 85)
- HAUS6 (HAUS augmin like complex subunit 6)
- SMIM2 (small integral membrane protein 2)
- CYB561 (cytochrome b561)
- PLEKHS1 (pleckstrin homology domain containing S1)
- ZNF365 (zinc finger protein 365)
- EIF3E (eukaryotic translation initiation factor 3 subunit E)
- S100A11 (S100 calcium binding protein A11)
- TTLL7 (tubulin tyrosine ligase like 7)
- TMEM63A (transmembrane protein 63A)
- FOLH1B (folate hydrolase 1B (pseudogene))
- SPACA9 (sperm acrosome associated 9)
- EIF5A2 (eukaryotic translation initiation factor 5A2)
- TUBBP5 (tubulin beta pseudogene 5)
